Organism: Homo sapiens
Source: Enrichr library LINCS L1000 Chem Pert
Set type: genes differentially expressed after treatment with a drug or compound
Resource: https://clue.io/

Up-regulated or higher (25):
- AAGAB (alpha and gamma adaptin binding protein)
- ADK (adenosine kinase)
- ALG12 (ALG12 alpha-1,6-mannosyltransferase)
- ARPC4 (actin related protein 2/3 complex subunit 4)
- ATF7IP (activating transcription factor 7 interacting protein)
- ATRX (ATRX chromatin remodeler)
- BAG5 (BAG cochaperone 5)
- BHLHE40 (basic helix-loop-helix family member e40)
- CD84 (CD84 molecule)
- CHRNB1 (cholinergic receptor nicotinic beta 1 subunit)
- CPS1 (carbamoyl-phosphate synthase 1)
- CPS1-IT1 (CPS1 intronic transcript 1)
- CTTN (cortactin)
- CYP2A7 (cytochrome P450 family 2 subfamily A member 7)
- DCUN1D4 (defective in cullin neddylation 1 domain containing 4)
- ETHE1 (ETHE1 persulfide dioxygenase)
- FEV (FEV transcription factor, ETS family member)
- GPR161 (G protein-coupled receptor 161)
- NIPSNAP1 (nipsnap homolog 1)
- NTRK2 (neurotrophic receptor tyrosine kinase 2)
- PROS1 (protein S)
- RACK1 (receptor for activated C kinase 1)
- TRAPPC6A (trafficking protein particle complex subunit 6A)
- VIPAS39 (VPS33B interacting protein, apical-basolateral polarity regulator, spe-39 homolog)
- YJU2 (YJU2 splicing factor homolog)

Down-regulated or lower (30):
- ADM (adrenomedullin)
- ANKRD12 (ankyrin repeat domain 12)
- CDC16 (cell division cycle 16)
- IGF1R (insulin like growth factor 1 receptor)
- INTS9 (integrator complex subunit 9)
- IRF1 (interferon regulatory factor 1)
- LSM14A (LSM14A mRNA processing body assembly factor)
- MAPRE3 (microtubule associated protein RP/EB family member 3)
- NOX4 (NADPH oxidase 4)
- NPAS2 (neuronal PAS domain protein 2)
- NPEPL1 (aminopeptidase like 1)
- NPHS1 (NPHS1 adhesion molecule, nephrin)
- NQO2 (N-ribosyldihydronicotinamide:quinone dehydrogenase 2)
- NRG1 (neuregulin 1)
- PGAM1 (phosphoglycerate mutase 1)
- PKLR (pyruvate kinase L/R)
- PLSCR2 (phospholipid scramblase 2)
- PPP1R14B (protein phosphatase 1 regulatory inhibitor subunit 14B)
- PRX (periaxin)
- PTMA (prothymosin alpha)
- REEP4 (receptor accessory protein 4)
- RPA1 (replication protein A1)
- RREB1 (ras responsive element binding protein 1)
- SLC27A3 (solute carrier family 27 member 3)
- SLC29A1 (solute carrier family 29 member 1 (Augustine blood group))
- SOX11 (SRY-box transcription factor 11)
- SPINK2 (serine peptidase inhibitor Kazal type 2)
- TAF6 (TATA-box binding protein associated factor 6)
- TGM1 (transglutaminase 1)
- UBR7 (ubiquitin protein ligase E3 component n-recognin 7)

Gene set: CPC011 VCAP 24H-tacrolimus-10.0
